# Leflunomide-30 mg/kg in Corn Oil-Rat-Bone marrow-0.25d

Organism: Rattus norvegicus
Source: Enrichr library DrugMatrix
Set type: genes differentially expressed in rat or human cells and tissues after a compound
Resource: https://ntp.niehs.nih.gov/drugmatrix/

Up-regulated or higher (295):
Ctss Prkd3 Ifit1 Bnip3l Snx3 Creg1 Exoc3l4 Npm1 Lrg1 Ubqln1 Serpina3m Gpsm3 Pnrc2 Trir Hp Asic3 Septin1 Slc7a7 Alox5ap Rnf10 Tmem176a C1qa Tspan3 Cpne3 Pld2
Psmc4 Grm7 Tnip1 Eef1g Limd2 Btf3 Col9a2 Mgst1 Ythdf1 Git2 Erp29 Pik3cd Cd74 Cdr2 Itm2c Trappc1 Katnbl1 Slc16a1 Tubb5 Il16 Bsdc1 Orm1 Tprg1l S100a9 Ppp1ca
Csde1 Adam15 Lcn2 Atp5pb Ccni Tmbim6 Fcna Pkd2 Psme4 Entpd4 Plac8 Hmgn3 Gda Fcnb Ccl6 Cndp1 Col10a1 Bckdk Adgre5 Tpsb2 Nup88 Rhog Ndufa5 Rraga Spc24
Hdac1 Nudt16l1 Hmox1 Srsf5 Serp1 Rpl39 Pmvk Jkamp Cd37 Tk1 Unc93b1 Eef1b2 Nkg7 Mgat3 Atp6v1c1 Hip1r Tnpo3 Gle1 Prelid1 Sf3b2 Kifc1 Mmp9 Dennd4b Acyp1 Prc1
Ubl4a Lamtor4 Tle5 Rhoc Ptp4a3 Mxd3 Lyz2 Tmcc2 Polr2g Ucp2 Syk Baz1b Arhgap8 Mrps12 Dhrs11 Cox7a2l Gsta2 Map4k2 Fmc1 Thpol1 Fth1 Khk Atosb Blzf1 Coq7
Fbxw11 Rpl12 Rbm22 Ndufb8 Cyb561a3 Dazap1 Lamp1 RT1-Da Fam89b Abtb1 Clybl S100a4 Itgb2 Srrm2 Alox15 Lamtor2 Hspa8 Fmnl1 Smco4 Cyp2c22 Pgap6 Rmnd5a Parl Atp1a3 Psmd13
Oxa1l Trim28 Canx Atp5f1d Mpp1 Sdf2l1 Gars1 Cnpy3 Plbd1 Tardbp Hipk1 Tyrobp Cotl1 Farsb Ccng1 Hck Dpf1 Rgr Psma4 Tnfsf12 Setd1a Cdk1 Nap1l4 Ndufb11 Cnn2
Anp32e Dhrs1 Arpc1a Padi3 Psmb10 Gss Taldo1 Laptm5 Papss1 Prr14 RGD1561181 Kmt5c Lyl1 Hal Prph Cd320 Isca1 Srd5a3 Stmp1 Comp Rtl8a Nsa2 Dohh Msrb1 Mybl2
Sec22b Wbp2 Txn1 Nucks1 Degs1 Rpl21 Sdhb Hemgn Hdgfl2 Col1a1 Vps29 Kansl2 Gadd45gip1 Slpi Acadvl Serbp1 Ube2r2 Stat2 Bcas2 Ppp1r18 Lamtor1 Ier2 Tuba1b Lrba Zranb3
Triobp Ypel3 Spp1 Akr1a1 Tbca Usp3 Mrps5 Tmem256 Kansl1l Bloc1s2 Glmp Psmd4 Rpl10a Ndufs7 Deaf1 Lsp1 Rps11 Rsad2 Cxhxorf38 Rab4b Atp6v0b Prf1 Folr1 Abcb10 Tspan8
Ca3 Clp1 Fam98a Cln6 Ddx27 Slc6a18 LOC498277 Shisa5 Tfdp1 Arl5c Psmb3 Eif3g Acsl4 Id1 Psma1 Bach1 Dnase1l3 Gsr Mkrn1 Pgghg Ccdc47 Isy1 Psmb7 Capg Sparc
Usp5 Gadd45a Scoc Polr2i Cish Samm50 Ptpn18 Pglyrp1 Hnrnpf Bsg Lbr Brd2 Rai14 Copb2 Atp6v1h Acp5 Sft2d1 Cog2 Tubb4b Tmem134

Down-regulated or lower (305):
Abi1, Adora3, Adss2, Auh, Ahcy, Aif1, Alad, Alas2, Anapc4, Ankib1, Ankrd13c, Anxa1, Ap2m1, Araf, Arf4, Arhgdib, Arl6ip5, Atp2b1, Atp5mc1, Atp5mf, Banf1, Bcap31, Bpgm, Bri3, Brox,
Bud31, C17h6orf62-ps1, C1qbp, Ca2, Calm2, Casp2, Cavin2, Cblb, Ccna2, Cdca4, Cdh1, Cdkn2c, Ceacam9, Cept1, Cfap20, Cfl1, Chchd3, Chmp6, Chst10, Churc1, Cisd1, Cltc, Copz1, Cox18, Cox5a,
Cpeb4, Cr1l, Cxcl12, Cyb5a, Cyp1a1, Ddx39a, Ddx42, Dek, Derl1, Dnmt1, Dstn, Dus1l, Dusp7, Dync1i2, Dynll1, Eef1e1, Ehd1, Eif2s1, Eif2s2, Eif4a1, Eif4e, Eif4ebp1, Eif5, Eif5b-ps1, Eri1,
F5, Faap24, Fam117a, Fam174a, Fbl, Fbxo9, Fbxw5, Fem1b, Fermt3, Fgf9, Fgl2, Fhl1, Flna, Furin, G3bp2, Gabarap, Galnt2, Gapvd1, Gclc, Ghdc, Glod5, Glul, Gmfg, Gnb1, Gpha2,
Gusb, H1f0, H2ax, Haus4, Hbs1l, HIAT1, Hk1, Hmbs, Hmga2, Hmgn1, Hnrnpa1, Hnrnpk, Hnrnpm, Hp1bp3, Hrg, Hsbp1, Hspa5, Hspe1, Ifngr1, Igfbp5, Immt, Incenp, Inhbe, Inpp5b, Ints13,
Irak1, Irf9, Ivns1abp, Kcna2, Kmt5a, Lage3, Ldha, Ldhal1, Lgals3, Lgals3bp, Lgalsl, Lig4, LOC120102456, Ltap1, Macroh2a1, Mdh2, Memo1, Mier1, Mif, Mki67, Mmp14, Mmp2, Mpst, Mrpl18, Mrps30,
Mrps7, Mta2, Mtmr2, Myh9, Ncaph2, Ndel1, Nedd4l, Neu1, Nfe2, Nlgn2, Nme2, Nmnat3, Nop58, Notch2, Nptxr, Npy, Nup107, Nxt1, Os9, P4hb, Pabir1, Pacc1, Pacsin2, Pck2, Pdcd6ip,
Pdia3, Pdlim1, Pecr, Pgk1, Pip5k1b, Pmpca, Polr1b, Polr2f, Pon2, Popdc2, Ppp1cb, Ppp1r9b, Ppp4r1, Prdx2, Prg2, Prps1, Psma5, Psma6, Psmd2, Psmd3, Ptcd3, Ptpn11, Ptpn6, Pts, Rab6a,
Rack1, Rad23b, Ran, Rb1, Rbbp6, Rbbp7, Rbis, Rbm10, Rbm39, Rbm8a, Rpia, Rpl10, Rpl23, Rpl32, Rpl6, Rps15, Rps17, Rps3a, Rps6, Rps8, Rpsa, Rrm1, Rrp7a, Rsbn1, Rsl1d1,
Runx1, Sdcbp, Sdhd, Sec11a, Selenof, Septin5, Serf2, Sert1, Sertad2, Sf3b3, Sfpq, Slc30a9, Slc7a12, Sltm, Smad5, Smarcc1, Snrpb, Snrpel1, Snw1, Snx5, Sod1, Son, Spcs3, Sptbn1, Src,
Srgn, Ssx2ip, Stip1, Stk10, Stk38, Stmn1, Stt3b, Sumo3, Tacr1, Tagln2, Tbce, Tcp1, Tfrc, Thada, Tln1, Tln2, Tmed2, Tmed7, Tmed9, Tnfsf13, Tollip, Top1, Topbp1, Tpr, Tpt1,
Trak2, Tsc22d4, Ttyh3, Txnip, Uba2, Ube2b, Ube2e2, Ube2j2, Uqcrh, Urod, Usp14, Usp32, Usp33, Usp7, Vamp5, Vdac3, Vim, Vps4a, Vps51, Vwf, Wdr1, Wdr13, Wipf1, Wtap, Xpo1,
Xpo7, Ybx3, Ypel4, Ywhah, Zc3h15-ps3
